# DBNL

Organism: Homo sapiens
Source: Harmonizome dataset CM4AI KOLF21J CRISPRi Gene Perturbation Atlas
Set type: gene perturbation
Association: gene-gene perturbation associations by differential expression of gene A following perturbation of gene B
Measurement: gene expression by RNA-seq

drebrin-like.  (NCBI Entrez Gene Database, 28988)

Increased expression (258):
OR2A7, COLEC11, MS4A4A, OR52H1, SLC46A3, SLC46A2, IGFL3, HEATR9, IL22RA1, SPINK4, CABP4, CYP2E1, GFRA3, VTN, SLC5A9, SLC6A5, KLK1, KLF16, USH1G, SLC22A16, MEP1B, NRN1, SIX3, UPK3A, ENPP7,
NAPSA, TNFRSF13B, SPOCK2, PON3, EPPIN, HES7, TCAF2, CXCL2, HAS1, PCDH8, USP50, C1orf141, HCST, OR1L4, SPNS2, ZNF324B, RLN1, ACVRL1, MYOM3, GYPB, TNFSF10, PNMA5, CCNB3, OR10A5, C8orf48,
SLC25A41, SH2D6, DUSP10, CORT, AIFM3, ABCF1, GDNF, NEU4, PHYHIPL, DNAAF19, RIPK4, TRPC7, DNAAF1, ASB11, SPRR2F, FIMP1, GIPR, APOBEC3H, ZNF441, PCP4L1, REP15, LOC124906892, SCEL, RAG1, GBP6,
SPMIP8, SPMIP3, CIMAP1D, SMIM31, POU2AF2, GLYATL1B, CLEC20A, CCDC190, CLXN, MYOCOS, CCDC9B, DDC, TBX10, OSTN, CSF3, NHLRC4, OR2A12, TMEM235, NR1I3, CBLN3, ARHGAP6, COL6A6, FAM43B, MAP1LC3C, POMC,
PCDHA3, FOXD1, TLR7, GDF10, MYH13, GPR83, FAM131C, IL1R1, PGA5, C7, RBM44, SH2B3, CNTFR, GSC, PIWIL3, GUCY1A2, KLRF1, IZUMO4, GPBAR1, KRT17, HS3ST6, AURKC, CRHBP, VAX2, ZC3H12D,
GNA15, PTPN22, RAD21L1, COPS6, KRT14, KCNC2, LYZ, GH2, ADGRF4, CARD9, WDFY4, TAF6, TP63, SPRN, HSF5, MFSD6L, EHF, DQX1, GTF3C1, PRAF2, CREG2, THBD, CLEC4C, PSKH2, APBB3,
LYL1, C2CD4B, OGT, ZCCHC18, PRM1, RSPH10B2, C11orf96, CXCR6, MEN1, GCOM1, NANOGNB, TCAP, KLK11, PDZRN4, SLC7A9, P2RY13, RHAG, MEIKIN, MRC1, CNGB1, HLA-DPA1, DNAJB13, MYL3, ADAM12, CASQ1,
MEIS1, FGF9, GFY, EOMES, PRDM16, ACOT12, PFDN5, SPDYE11, UPK1A, SHD, SLC17A1, TUSC2, SPINK14, ADRA2A, PTK6, BFSP2, PRSS21, ORM2, ANXA6, PPP1R3A, ZPLD1, OR4D1, TGM7, TGM4, TMPRSS12,
INCA1, TMEM45B, PIK3R6, CD86, VPS36, SLC38A8, LOXHD1, LRRC25, CD226, ZNF648, GCSAML, HSD11B1, EGLN2, TCN1, TRPM8, VASP, CLIP4, SYNC, TTC39B, CLCN5, MTSS2, RIN3, FAM110A, MARCKS, TMEFF2,
ARAF, ASB16, PEX6, RPP30, AP5S1, ADAM9, AURKA, LINC02762, RUMY4, SEMA3E, RFTN1, CALD1, TMEM120B, FBXW4, ANKRD49, NAIF1, DDRGK1, TCF4, SCMH1, ACTN2, DYNLL2, NUDT11, AKR1E2, RRM2B, BCL2L11,
DHX16, DCDC1, KATNAL1, PAF1, TSTD2, NCOA5, ST13, HAP1

Decreased expression (120):
- ZNF286A (zinc finger protein 286A)
- ACOXL (acyl-CoA oxidase like)
- DXO (decapping exoribonuclease)
- TBC1D8B (TBC1 domain family member 8B)
- LINGO1 (leucine rich repeat and Ig domain containing 1)
- INAFM1 (InaF motif containing 1)
- CKAP4 (cytoskeleton associated protein 4)
- AP1M1 (adaptor related protein complex 1 subunit mu 1)
- HPSE2 (heparanase 2 (inactive))
- CADM2 (cell adhesion molecule 2)
- NGFR (nerve growth factor receptor)
- MAP3K2 (mitogen-activated protein kinase kinase kinase 2)
- COX11 (cytochrome c oxidase copper chaperone COX11)
- SAYSD1 (SAYSVFN motif domain containing 1)
- CPTP (ceramide-1-phosphate transfer protein)
- GREM2 (gremlin 2, DAN family BMP antagonist)
- TOMM40L (translocase of outer mitochondrial membrane 40 like)
- SULT1C4 (sulfotransferase family 1C member 4)
- TMEM170A (transmembrane protein 170A)
- HDHD5 (haloacid dehalogenase like hydrolase domain containing 5)
- PROB1 (proline rich basic protein 1)
- CCDC183 (coiled-coil domain containing 183)
- B4GALT6 (beta-1,4-galactosyltransferase 6)
- HBQ1 (hemoglobin subunit theta 1)
- MAGEL2 (MAGE family member L2)
- BNIPL (BCL2 interacting protein like)
- CD200R1L (CD200 receptor 1 like)
- BCDIN3D (BCDIN3 domain containing RNA methyltransferase)
- APOBEC2 (apolipoprotein B mRNA editing enzyme catalytic subunit 2)
- TSPYL2 (TSPY like 2)
- PKP2 (plakophilin 2)
- CLYBL (citramalyl-CoA lyase)
- SH3PXD2A (SH3 and PX domains 2A)
- SEC31B (SEC31 homolog B, COPII component)
- TET2 (tet methylcytosine dioxygenase 2)
- CKMT1B (creatine kinase, mitochondrial 1B)
- PNPO (pyridoxamine 5'-phosphate oxidase)
- F11R (F11 receptor)
- KCNJ2 (potassium inwardly rectifying channel subfamily J member 2)
- DNAH2 (dynein axonemal heavy chain 2)
- ZNF446 (zinc finger protein 446)
- ZIC4 (Zic family zinc finger 4)
- LRRC10B (leucine rich repeat containing 10B)
- NLRP10 (NLR family pyrin domain containing 10)
- PABPC1L2A (poly(A) binding protein cytoplasmic 1 like 2A)
- HYKK (hydroxylysine kinase)
- POU2F3 (POU class 2 homeobox 3)
- CD5 (CD5 molecule)
- MYT1L (myelin transcription factor 1 like)
- P2RY8 (P2Y receptor family member 8)
- GUCY2D (guanylate cyclase 2D, retinal)
- RAB17 (RAB17, member RAS oncogene family)
- TLR3 (toll like receptor 3)
- MIXL1 (Mix paired-like homeobox)
- ZNF112 (zinc finger protein 112)
- CXCR5 (C-X-C motif chemokine receptor 5)
- CD52 (CD52 molecule)
- TAPBPL (TAP binding protein like)
- SFRP5 (secreted frizzled related protein 5)
- BEAN1 (brain expressed associated with NEDD4 1)
- MRPS9 (mitochondrial ribosomal protein S9)
- SMIM36 (small integral membrane protein 36)
- EFCC1 (EF-hand and coiled-coil domain containing 1)
- SLA (Src like adaptor)
- HLA-G (major histocompatibility complex, class I, G)
- VARS1 (valyl-tRNA synthetase 1)
- LIF (LIF interleukin 6 family cytokine)
- SAPCD1 (suppressor APC domain containing 1)
- IL17C (interleukin 17C)
- DNAH6 (dynein axonemal heavy chain 6)
- IFITM10 (interferon induced transmembrane protein 10)
- MUSTN1 (musculoskeletal, embryonic nuclear protein 1)
- TTLL2 (tubulin tyrosine ligase like 2)
- SLC27A1 (solute carrier family 27 member 1)
- ST8SIA4 (ST8 alpha-N-acetyl-neuraminide alpha-2,8-sialyltransferase 4)
- GNL3 (G protein nucleolar 3)
- C17orf100 (chromosome 17 open reading frame 100)
- ZNF624 (zinc finger protein 624)
- ZFP41 (ZFP41 zinc finger protein)
- SLC16A13 (solute carrier family 16 member 13)
- AMMECR1 (AMMECR nuclear protein 1)
- MIER2 (MIER family member 2)
- ABHD17A (abhydrolase domain containing 17A, depalmitoylase)
- JADE1 (jade family PHD finger 1)
- MTCH2 (mitochondrial carrier 2)
- LRRC57 (leucine rich repeat containing 57)
- COMMD5 (COMM domain containing 5)
- TVP23A (trans-golgi network vesicle protein 23 homolog A)
- BTBD18 (BTB domain containing 18)
- GREB1L (GREB1 like retinoic acid receptor coactivator)
- B3GALT4 (beta-1,3-galactosyltransferase 4)
- ENY2 (ENY2 transcription and export complex 2 subunit)
- CRIM1 (cysteine rich transmembrane BMP regulator 1)
- MIA2 (MIA SH3 domain ER export factor 2)
- UBLCP1 (ubiquitin like domain containing CTD phosphatase 1)
- BRD10 (bromodomain containing 10)
- CALCOCO1 (calcium binding and coiled-coil domain 1)
- FRAT1 (FRAT regulator of Wnt signaling pathway 1)
- SCTR (secretin receptor)
- TDRP (testis development related protein)
- SAMD4A (sterile alpha motif domain containing 4A)
- TRMO (tRNA methyltransferase O)
- MAGED1 (MAGE family member D1)
- CFAP46 (cilia and flagella associated protein 46)
- PDZRN3 (PDZ domain containing ring finger 3)
- PMM1 (phosphomannomutase 1)
- CCDC7 (coiled-coil domain containing 7)
- ZSWIM1 (zinc finger SWIM-type containing 1)
- PVALB (parvalbumin)
- ITGA6 (integrin subunit alpha 6)
- COA4 (cytochrome c oxidase assembly factor 4 homolog)
- FBXW10B (F-box and WD repeat domain containing 10B)
- RFLNB (refilin B)
- UBE2E2 (ubiquitin conjugating enzyme E2 E2)
- SMIM30 (small integral membrane protein 30)
- ZNF469 (zinc finger protein 469)
- CWF19L2 (CWF19 like cell cycle control factor 2)
- ACIN1 (apoptotic chromatin condensation inducer 1)
- ARID1A (AT-rich interaction domain 1A)
- UNC45A (unc-45 myosin chaperone A)
